Organism: Homo sapiens
Source: Enrichr library LINCS L1000 Chem Pert
Set type: genes differentially expressed after treatment with a drug or compound
Resource: https://clue.io/

Up-regulated or higher (17):
L1CAM, IL16, PPP1R14B, AASS, TJAP1, IFT122, ABCA6, SPICE1, PPP1CA, DPF2, MYCBP2, DYNC1LI2, TLE6, NRIP3, MSX1, SIGLEC8, POU3F2

Down-regulated or lower (15):
AKR1C1, HLTF, BCLAF1, ARHGAP35, FRZB, ATP2B2, RECK, COASY, HMGCS1, ETS2, ZNF586, OXA1L, HMBS, BCAT1, CASP3

Gene set: CPC019 MCF7 24H-BRD-K63399564-10.0
